# Etoposide-100 mg/kg in Corn Oil-Rat-Liver-1d

Organism: Rattus norvegicus
Source: Enrichr library DrugMatrix
Set type: genes differentially expressed in rat or human cells and tissues after a compound
Resource: https://ntp.niehs.nih.gov/drugmatrix/

Up-regulated or higher (330):
Plekhb1 Cops4 Spcs3 As3mt Serf2 Shisa5 Timm8a1 Acadm Tln2 Stap2 Cyp2c6 Mbl1 A2m Serpina10 Prkd3 Slc3a2 Ang Snrpel1 Ifit3 Fmo1 Cdv3l1 Cmtr1 Rarres2 Cpb2 Ifngr1
Ndufb5 Ndufa5 Bmp1 Hspb8 Lgals8 Abat Acat1 Nrep Slc6a13 Pfkfb1 Rnase4 Pdia3 Acsl4 Hsd17b2 Ftcd Klkb1 C3 Adora1 Slc25a33 Papolb Paics Fbxw5 Clec4f Nipsnap3a Tuba1b
Pacc1 Sult1b1 Junb Fos Ghdc B3GNT1 Immt Stat1 Selenbp1 Rdh7 Smim14 Zfp36 Erlin1 Amacr Eci3 Nupr1 Glyatl2 Retsat Tdrd7 Tmem205 Furin Tm9sf2 Nme3 Zfp36l1 Fads2
Slc7a12 Slc10a1 Tram1 Ugt2b15 Enpp2 Vegfa Asic3 Gbe1 Cops2 Pccb Akr1c14 Gc Minpp1 Macrod1 Shfl Nfe2l2 Sdf4 Pgcka1 Cebpa Comt Helz2 Dhtkd1 Fmo3 Gpat4 Psma2
Slc25a25 Rsad2 Ube2l6 Gspt1 Pgrmc1 Fahd2a Dgat2 Ugdh Selenop Herpud1 Rai14 Cyp2e1 Sod1 Pgap6 Apcs Yars1 Spon2 Lamp2 Urod Fgb Sc5d Hacl1 Ilk Rbm8a Rbbp7
Uqcrc2 Txndc12 Fabp7 Emc3 Tsc22d1 Ifrd1 Mgmt Reln Jade1 Rnf130 Ethe1 Fndc3a Tacr1 Il6r Ndufs7 Inmt Plg Cd14 Nme2 Nop53 Perp Abcc2 Rps19 Ccdc126 Mat1a
Sparc Apol9a Nnt Ndfip1 Serpina3c Mpnd Uba2 Tmt1a Lgals3bp Nedd4 Plbd2 Cr1l Alb Atp5f1c Klf9 Ccs Dhrs3 Ndufb7 Nmt1 Adhfe1 Tmem176a Psme2 Cyp2a2 Ppp1r3c St3gal6
Nr1d2 Apoa5 H1f0 Mrpl41 F10 Hspa8 Pbld1 Fcgrt Txn1 Id2 Vrk3 Lcat Hibadh Stard10 Cept1 Scaf11 Mrps5 Psmd4 G0s2 Iars1 Psat1 Cdo1 Timm13 Sdc2 Mrps35
Kctd6 Zfand6 Hexa Pigr Cars1 Tmbim6 Cyp3a23-3a1 Csde1 Acadl Acaa2 Atp5mc3 Rrbp1 Gpbp1 Havcr1 LOC685548 Pnpt1 RGD1564906 Lamtor2 Acox2 Atp5f1a Fbp1 Dcxr Ei24 Adtrp Churc1
Gne Rab29 Trap1 Mst1 Acads Bckdhb Aldh6a1 Hsd3b7 Acadvl Usp18 Itih4 Rpsa Pmpca Ywhah Tm9sf1 Serping1 Adh1c Cpq Oaf Bri3 Irf7 Tmub1 Col18a1 Slc22a1 Sdcbp
Btf3 Hao2 Mapk14 Irf9 Tcf7l2 Itih3 Vps33b Ninj1 C1h19orf12 Cpped1 Gars1 Hnrnpf Jtb Shmt2 Upb1 Fth1 Dnmt1 Stt3b Pah Gclm RGD1565157 Hnrnpk Cox7b Anapc5 Aasdhppt
Rsl1d1 Prodh2 HSD3B Mtarc2 Park7 Gjb1 Ifit2 Vmp1 RGD1565889 Txnip Apoe Rpl23 Bex3 Cp Asgr1 Ephx1 Slc37a4 Cyp3a18 Pon2 Gk Glul Plac8 LOC100910973 Gsta3 Tspan12
Fetub Lipc Chac1 Trim5 Ndufa3 Ppie Oas1k Hadh Chmp5 Atf3 Oasl Hoga1 Slc2a2 Eif2s2 Rida C5h1orf50 Gnpnat1 Btg2 Tmem183a Ctsc Bcap31 Ahcy Dmgdh Sec23b Vtn
Ces1e Samd9 Otc Serpina3n Ugp2

Down-regulated or lower (270):
Abcb6, Abcc6, Abi1, Acly, Acsl3, Acta2, Adi1, Adipor2, Adora3, Akr1a1, Apoa2, Apoc1, Arf4, Tat, Atp5mc1, Atp5mc2, Atp6v1c1, Avpr1a, Azgp1, Baat, Bach1, Banf1, Bmal1, Bola3, Bsg,
C17h6orf62-ps1, C1qbp, C4bpb, C5l1, C9, Ca3, Canx, Capn15, Carhsp1, Cavin3, Ccl6, Cd74, Cdh1, CES5, Cfi, Chst10, Cideb, Cisd1, Cisd3, Clpx, Cops9, Copz1, Cox5a, Csad, Cstb,
Cth, Ctla2a, Cxhxorf38, Cyb5a, Cyb5b, Cycs, Cyp2c22, Cyp51, Cyp7a1, Dapk1, Ddc, Dhrs1, Dnajc3, Dnase1l3, Dus1l, Dusp2, Dynlt3, Ebp, Ebpl, Ece1, Echs1, Eef1b2, Eef2, Eif4a1, Eif5,
Ephx2, Erp29, Esd, F5, Faap24, Fabp1, Fasn, Fbxo9, Fkbp11, Fn3k, G6pc1, Gamt, Gck, Gclc, Gda, Gldc, Glod5, Gsta2, Gstm1, Gstt3, Haao, Hal, Hmga2, Hmgcs1, Hp,
Hprt1, Hrg, Hrk, Hsd17b12, Hsd17b6, Hspa5, Hspe1, Idi1, Inhbe, Insig2, Insyn1, Isca2, Kgd4, Lamtor1, Larp4b, Larp7, Ldha, Ldhal1, Lman1, LOC100125365, LOC120101643, LOC302085, Lrp1, Ltbp4, Mag,
Manf, Maob, Map2k5, Map4k3, Mdh2, Me1, Mfsd2a, Mgat3, Mgst1, Mif, Mmp2, Mpc1, Mrpl10, Mrpl16, Mrps12, Msmo1, Msrb1, Mtarc1, Mtor, Mvd, Ndufb8, Nedd8, Nipsnap1, Nlgn2, Nme1,
Npc2, Nr0b2, Nsdhl, Nsun2, Osgin1, P4hb, Pabir1, Papss1, Pck1, Pdia4, Pecr, Pemt, Pgam1, Pgk1, Pgls, Phb2, Pklr, Pmvk, Pnrc1, Popdc2, Ppa1, Ppp4r3a, Prdx1, Proc, Prodh1,
Prph, Prps1, Prpsap2, Psma1, Psmb3, Psmb4, Psmc4, Psmd11, Psmd2, Psmd3, Pts, Pttg1ip, Pxmp2, Pxmp4, Rab11a, Rack1, Ran, Rbis, Rbp1, Rdh16, RGD1561181, Rhog, Rnf8, Rnpep, Rpl10,
Rpl10a, Rpl12, Rpl29, Rpl32, Rpl35a, Rpl39, Rpl6, Rps11, Rps15, Rps17, Rps3a, Rps6, Rps8, Rraga, Rrp7a, RT1-Da, RT1-DMb, Samm50, Sar1b, Scn4a, Sdhb, Septin9, Serpina3m, Serpind1, Serpini2,
Sert1, Sigmar1, Skic8, Slc22a18, Slc22a7, Slc25a3, Slc40a1, Slco2b1, Slpi, Smad5, Smpd1, Snw1, Spp2, Srd5a1, Srsf5, Ssr2, Stac3, Sub1, SULT1C1, Sult1e1, Sumo3, Tars1, Tcp1, Tfrc, Timm10,
Tmed7, Tmem126a, Tmem134, Tmem14c, Tmem256, Tmem50a, Tmem97, Tpsb2, Tpt1, Tsku, Tst, Tubb4b, Tyrobp, Uso1, Vps29, Wbp2, Wdr83os, Zfhx4, Zfp354a, Znrf1
